# Roxadustat_NCI-H1573

Organism: Homo sapiens
Source: Harmonizome dataset Tahoe Therapeutics Tahoe 100M Perturbation Atlas
Set type: drug perturbation
Association: gene-drug perturbation associations by differential expression of gene following drug perturbation
Measurement: gene expression by RNA-seq

Roxadustat perturbation in NCI-H1573 cell line (Tahoe Therapeutics)

Increased expression (100):
- EGFR (epidermal growth factor receptor)
- NDRG1 (N-myc downstream regulated 1)
- ERO1A (endoplasmic reticulum oxidoreductase 1 alpha)
- FNDC3B (fibronectin type III domain containing 3B)
- THSD4 (thrombospondin type 1 domain containing 4)
- ERRFI1 (ERBB receptor feedback inhibitor 1)
- SLTM (SAFB like transcription modulator)
- PGK1 (phosphoglycerate kinase 1)
- MCL1 (MCL1 apoptosis regulator, BCL2 family member)
- SOD2 (superoxide dismutase 2)
- SHANK2 (SH3 and multiple ankyrin repeat domains 2)
- HOOK2 (hook microtubule tethering protein 2)
- LAMC2 (laminin subunit gamma 2)
- SAMD4A (sterile alpha motif domain containing 4A)
- FAM13A (family with sequence similarity 13 member A)
- ELL2 (elongation factor for RNA polymerase II 2)
- PTPRM (protein tyrosine phosphatase receptor type M)
- GSK3B (glycogen synthase kinase 3 beta)
- SMAD3 (SMAD family member 3)
- CXCL8 (C-X-C motif chemokine ligand 8)
- NAMPT (nicotinamide phosphoribosyltransferase)
- PKM (pyruvate kinase M1/2)
- TSC22D2 (TSC22 domain family member 2)
- GPRC5A (G protein-coupled receptor class C group 5 member A)
- ATP13A3 (ATPase 13A3)
- AHNAK (AHNAK nucleoprotein)
- SEMA4B (semaphorin 4B)
- PCBP2 (poly(rC) binding protein 2)
- GRB10 (growth factor receptor bound protein 10)
- RUNX1 (RUNX family transcription factor 1)
- ENO1 (enolase 1)
- MYH9 (myosin heavy chain 9)
- RPS3 (ribosomal protein S3)
- ITGB1 (integrin subunit beta 1)
- ANXA5 (annexin A5)
- UBA6 (ubiquitin like modifier activating enzyme 6)
- PHLDA1 (pleckstrin homology like domain family A member 1)
- TMSB10 (thymosin beta 10)
- NPTN (neuroplastin)
- AKAP13 (A-kinase anchoring protein 13)
- ASPH (aspartate beta-hydroxylase)
- MYOF (myoferlin)
- TPD52 (tumor protein D52)
- BCAR3 (BCAR3 adaptor protein, NSP family member)
- KMT2E (lysine methyltransferase 2E (inactive))
- ANKRD11 (ankyrin repeat domain 11)
- LAMB3 (laminin subunit beta 3)
- HNRNPA2B1 (heterogeneous nuclear ribonucleoprotein A2/B1)
- HIVEP2 (HIVEP zinc finger 2)
- MACF1 (microtubule actin crosslinking factor 1)
- LAMA4 (laminin subunit alpha 4)
- ARRDC3 (arrestin domain containing 3)
- CEMIP (cell migration inducing hyaluronidase 1)
- PITPNC1 (phosphatidylinositol transfer protein cytoplasmic 1)
- CYP24A1 (cytochrome P450 family 24 subfamily A member 1)
- PPP6R3 (protein phosphatase 6 regulatory subunit 3)
- PTPN12 (protein tyrosine phosphatase non-receptor type 12)
- HELZ (helicase with zinc finger)
- NGLY1 (N-glycanase 1)
- ANXA2 (annexin A2)
- UVRAG (UV radiation resistance associated)
- DTNA (dystrobrevin alpha)
- KCMF1 (potassium channel modulatory factor 1)
- ADAM9 (ADAM metallopeptidase domain 9)
- NCKAP1 (NCK associated protein 1)
- APP (amyloid beta precursor protein)
- GBE1 (1,4-alpha-glucan branching enzyme 1)
- DYNC1H1 (dynein cytoplasmic 1 heavy chain 1)
- ADAM17 (ADAM metallopeptidase domain 17)
- SNX9 (sorting nexin 9)
- MCTP1 (multiple C2 and transmembrane domain containing 1)
- FHIP1A (FHF complex subunit HOOK interacting protein 1A)
- SLC5A3 (solute carrier family 5 member 3)
- BNIP3L (BCL2 interacting protein 3 like)
- FLNB (filamin B)
- KCNMA1 (potassium calcium-activated channel subfamily M alpha 1)
- SLC2A1 (solute carrier family 2 member 1)
- DOCK5 (dedicator of cytokinesis 5)
- PDLIM5 (PDZ and LIM domain 5)
- TRIO (trio Rho guanine nucleotide exchange factor)
- PDE4D (phosphodiesterase 4D)
- NFKB1 (nuclear factor kappa B subunit 1)
- LMO7 (LIM domain 7)
- ETS1 (ETS proto-oncogene 1, transcription factor)
- RASA2 (RAS p21 protein activator 2)
- OGT (O-linked N-acetylglucosamine (GlcNAc) transferase)
- TBC1D22A (TBC1 domain family member 22A)
- GPC6 (glypican 6)
- AKAP12 (A-kinase anchoring protein 12)
- VOPP1 (VOPP1 WW domain binding protein)
- TANC2 (tetratricopeptide repeat, ankyrin repeat and coiled-coil containing 2)
- CDCP1 (CUB domain containing protein 1)
- PICALM (phosphatidylinositol binding clathrin assembly protein)
- RBPJ (recombination signal binding protein for immunoglobulin kappa J region)
- SLCO4A1 (solute carrier organic anion transporter family member 4A1)
- SEC61G (SEC61 translocon subunit gamma)
- RICTOR (RPTOR independent companion of MTOR complex 2)
- KANSL1 (KAT8 regulatory NSL complex subunit 1)
- RNF145 (ring finger protein 145)
- ACTR3 (actin related protein 3)

Decreased expression (100):
- GAPDH (glyceraldehyde-3-phosphate dehydrogenase)
- TXNRD1 (thioredoxin reductase 1)
- FTH1 (ferritin heavy chain 1)
- HSP90B1 (heat shock protein 90 beta family member 1)
- AKR1C1 (aldo-keto reductase family 1 member C1)
- RPLP1 (ribosomal protein lateral stalk subunit P1)
- RPLP0 (ribosomal protein lateral stalk subunit P0)
- EIF1 (eukaryotic translation initiation factor 1)
- HSPA5 (heat shock protein family A (Hsp70) member 5)
- GOLGB1 (golgin B1)
- STAT1 (signal transducer and activator of transcription 1)
- LRP1B (LDL receptor related protein 1B)
- PTGS2 (prostaglandin-endoperoxide synthase 2)
- TPT1 (tumor protein, translationally-controlled 1)
- TMTC2 (transmembrane O-mannosyltransferase targeting cadherins 2)
- FTL (ferritin light chain)
- ZBTB20 (zinc finger and BTB domain containing 20)
- CD55 (CD55 molecule (Cromer blood group))
- RPL8 (ribosomal protein L8)
- SEC24D (SEC24 homolog D, COPII component)
- PNRC1 (proline rich nuclear receptor coactivator 1)
- PDIA3 (protein disulfide isomerase family A member 3)
- S100A10 (S100 calcium binding protein A10)
- TKT (transketolase)
- GNAS (GNAS complex locus)
- ABLIM1 (actin binding LIM protein 1)
- H1-0 (H1.0 linker histone)
- GCLC (glutamate-cysteine ligase catalytic subunit)
- UGDH (UDP-glucose 6-dehydrogenase)
- ITFG1 (integrin alpha FG-GAP repeat containing 1)
- RPL34 (ribosomal protein L34)
- CANX (calnexin)
- CCNI (cyclin I)
- AGR2 (anterior gradient 2, protein disulphide isomerase family member)
- NFE2L2 (NFE2 like bZIP transcription factor 2)
- MGST1 (microsomal glutathione S-transferase 1)
- SMIM14 (small integral membrane protein 14)
- RPS6 (ribosomal protein S6)
- ANKHD1 (ankyrin repeat and KH domain containing 1)
- HDLBP (high density lipoprotein binding protein)
- BTG1 (BTG anti-proliferation factor 1)
- SLC38A1 (solute carrier family 38 member 1)
- PTMA (prothymosin alpha)
- SRP72 (signal recognition particle 72)
- FRMD4B (FERM domain containing 4B)
- NDE1 (nudE neurodevelopment protein 1)
- MT1X (metallothionein 1X)
- EMP1 (epithelial membrane protein 1)
- RPS24 (ribosomal protein S24)
- ARF1 (ARF GTPase 1)
- UBE4A (ubiquitination factor E4A)
- KDM5B (lysine demethylase 5B)
- SLC7A11 (solute carrier family 7 member 11)
- MINDY2 (MINDY lysine 48 deubiquitinase 2)
- SEC31A (SEC31 homolog A, COPII component)
- PARP14 (poly(ADP-ribose) polymerase family member 14)
- GOLPH3L (golgi phosphoprotein 3 like)
- RPS6KC1 (ribosomal protein S6 kinase C1)
- RPS8 (ribosomal protein S8)
- CAV1 (caveolin 1)
- WASF2 (WASP family member 2)
- DDX17 (DEAD-box helicase 17)
- TTC3 (tetratricopeptide repeat domain 3)
- PATJ (PATJ crumbs cell polarity complex component)
- ARHGAP5 (Rho GTPase activating protein 5)
- LOC112694756 (uncharaterized LOC112694756)
- MGAT4C (MGAT4 family member C)
- ARL6IP1 (ARL6 interacting reticulophagy regulator 1)
- BLZF1 (basic leucine zipper nuclear factor 1)
- GCC2 (GRIP and coiled-coil domain containing 2)
- TRIM56 (tripartite motif containing 56)
- RNF19A (ring finger protein 19A, RBR E3 ubiquitin protein ligase)
- ARCN1 (archain 1 coat protein complex I subunit delta)
- ALG11 (ALG11 alpha-1,2-mannosyltransferase)
- ELF3 (E74 like ETS transcription factor 3)
- LMAN1 (lectin, mannose binding 1)
- AP3B1 (adaptor related protein complex 3 subunit beta 1)
- CCDC186 (coiled-coil domain containing 186)
- SEC22A (SEC22 homolog A, vesicle trafficking protein)
- KMT2A (lysine methyltransferase 2A)
- MBD5 (methyl-CpG binding domain protein 5)
- RPS23 (ribosomal protein S23)
- EIF2S2 (eukaryotic translation initiation factor 2 subunit beta)
- NCOA7 (nuclear receptor coactivator 7)
- GCLM (glutamate-cysteine ligase modifier subunit)
- HLA-B (major histocompatibility complex, class I, B)
- RSL1D1 (ribosomal L1 domain containing 1)
- MON2 (MON2 regulator of endosome-to-Golgi trafficking)
- COXFA4L3 (cytochrome c oxidase associated subunit FA4L3)
- ECD (ecdysoneless cell cycle regulator)
- CPE (carboxypeptidase E)
- AKAP9 (A-kinase anchoring protein 9)
- RAB1A (RAB1A, member RAS oncogene family)
- REL (REL proto-oncogene, NF-kB subunit)
- ATP1B1 (ATPase Na+/K+ transporting subunit beta 1)
- IER3 (immediate early response 3)
- RBBP6 (RB binding protein 6, ubiquitin ligase)
- CST3 (cystatin C)
- YME1L1 (YME1 like 1 ATPase)
- MLEC (malectin)
